# COL7A1

Organism: Homo sapiens
Source: CM4AI KOLF21J CRISPRi Gene Perturbation Atlas, Harmonizome

Up-regulated genes (212):
NUDT10, BMP5, STX1A, LCN12, TAS2R46, THPO, SLC25A11, EIF4E1B, S1PR1, CFAP299, TAGLN, CITED1, OLFML1, CIROZ, OR56B2, SFTA2, FGF21, ADCY4, SIRPB2, H2AC1, CMTM8, NUTM2D, SPATA9, TRIM7, ADAT3,
PPDPFL, CCDC92, JAML, EPOP, ATP6V1C1, HES7, NYAP2, OOSP4A, PLGLB1, SLC13A5, MPP4, SVOP, POU4F3, FAM43B, MMP10, TEX48, TAS2R19, KHDC1L, KLK15, NLRP9, OR5M1, RIMBP2, IL1A, GPT, AVEN,
TLDC2, TTK, AKR1B15, APOBEC3G, HLX, FBLN7, NMBR, COCH, MAGIX, WNK3, CLPB, LY6L, TTC9, CALD1, TRIM15, PRSS33, CLXN, RXFP2, TRPM6, TMT1B, MAP2K1, GALNTL5, C22orf31, B3GNT8, PSD3,
FRMD7, PPP1R3G, AQP1, GAS2L1, GGT6, MIA, PIP4K2A, TMPRSS12, POTEI, GYPE, RAP1A, GABRD, RGSL1, CYS1, ETV7, HDAC6, GUCA1C, PDCD1LG2, SPEF1, MSANTD1, GATA2, MOS, THRSP, HBA1, PROCR,
PYHIN1, ISL1, SLCO4A1, CHD3, OR13G1, VPREB3, ANKRD13A, OR5A2, ANGPTL6, SLC25A45, MOBP, NOTCH2NLB, PUSL1, SMIM31, PCDHGB3, SCN2B, FRMPD4, OPRL1, KIF19, NRN1, CA9, WDR97, EPX, CRBN, WFDC10A,
TMEM215, DDAH2, GOPC, MYO10, MAP3K19, DSC2, NCF1, NKX6-2, SOWAHD, NCK2, NFU1, KCNH1, DIPK1B, PLEKHG7, SEL1L2, KLHL6, LTF, MYOZ2, H3-7, SCNN1G, WDR64, TRPM5, FBXL22, CD109, NMUR1,
SPHK2, FERRY3, HSCB, SLC44A1, VAV1, SMPD1, SLC22A17, KY, FUT3, ANKRD36, SHISA3, DAPL1, EZHIP, MS4A15, IL5RA, WDR3, HDLBP, CD19, PABPC1L2A, BTBD1, PODNL1, WFDC6, INPP5E, IHO1, SIX2,
TEX53, ITGB2, TRPC7, GRAPL, POF1B, TUBB1, THSD8, RNF24, C1QTNF4, GOLGA8R, PCDHGA4, PCDHA2, DISP1, CALHM1, SQSTM1, SMIM17, SLC17A8, BMPR2, AMOTL2, S100A5, CCN2, AKAIN1, PDZD7, WEE2, MISP,
DSG1, FRMD4B, NPIPA5, CD5, GSTT2, PXT1, SHLD3, TRIM71, CD33, PRSS37, TLR4, SMIM45
